Organism: Homo sapiens
Source: Harmonizome dataset LINCS L1000 CMAP Signatures of Differentially Expressed Genes for Small Molecules
Set type: small molecule perturbation
Association: gene-small molecule associations by differential expression of gene following small molecule perturbation
Measurement: gene expression by L1000 assay

Increased expression (73):
- 1060P11.3
- ABHD6 (abhydrolase domain containing 6, acylglycerol lipase)
- ACKR3 (atypical chemokine receptor 3)
- ANKRD10 (ankyrin repeat domain 10)
- AP3D1 (adaptor related protein complex 3 subunit delta 1)
- ATP2B1 (ATPase plasma membrane Ca2+ transporting 1)
- BAG3 (BAG cochaperone 3)
- BCL2A1 (BCL2 related protein A1)
- BCL6 (BCL6 transcription repressor)
- C5AR1 (complement C5a receptor 1)
- CALML4 (calmodulin like 4)
- CCL20 (C-C motif chemokine ligand 20)
- CD74 (CD74 molecule)
- CHI3L1 (chitinase 3 like 1)
- CLDN10 (claudin 10)
- CLPX (caseinolytic mitochondrial matrix peptidase chaperone subunit X)
- CLU (clusterin)
- COL6A1 (collagen type VI alpha 1 chain)
- COMP (cartilage oligomeric matrix protein)
- CXCL1 (C-X-C motif chemokine ligand 1)
- CXCL8 (C-X-C motif chemokine ligand 8)
- DNTTIP2 (deoxynucleotidyltransferase terminal interacting protein 2)
- EEF1D (eukaryotic translation elongation factor 1 delta)
- F13A1 (coagulation factor XIII A chain)
- FASTKD5 (FASTK mitochondrial RNA regulator 5)
- FOLR1 (folate receptor alpha)
- FOSL1 (FOS like 1, AP-1 transcription factor subunit)
- FUCA1 (alpha-L-fucosidase 1)
- GAS7 (growth arrest specific 7)
- GSPT2 (G1 to S phase transition 2)
- HMOX1 (heme oxygenase 1)
- HSPA6 (heat shock protein family A (Hsp70) member 6)
- IGF1 (insulin like growth factor 1)
- JMJD6 (jumonji domain containing 6, arginine demethylase and lysine hydroxylase)
- LIF (LIF interleukin 6 family cytokine)
- MAFB (MAF bZIP transcription factor B)
- MERTK (MER proto-oncogene, tyrosine kinase)
- MLLT11 (MLLT11 transcription factor 7 cofactor)
- MMD (monocyte to macrophage differentiation associated)
- NDP (norrin cystine knot growth factor NDP)
- NME1 (NME/NM23 nucleoside diphosphate kinase 1)
- NOAZFP (nucleolar atypical zinc finger)
- NPAS2 (neuronal PAS domain protein 2)
- NSDHL (NAD(P) dependent 3-beta-hydroxysteroid dehydrogenase NSDHL)
- PEG3 (paternally expressed 3)
- PER2 (period circadian regulator 2)
- PLIN2 (perilipin 2)
- PPBP (pro-platelet basic protein)
- PRR7 (proline rich 7, synaptic)
- PTX3 (pentraxin 3)
- RBM34 (RNA binding motif protein 34)
- RNMT (RNA guanine-7 methyltransferase)
- RPIA (ribose 5-phosphate isomerase A)
- RSL1D1 (ribosomal L1 domain containing 1)
- RUBCNL (rubicon like autophagy enhancer)
- SELENOP (selenoprotein P)
- SLC39A4 (solute carrier family 39 member 4)
- SOD2 (superoxide dismutase 2)
- SORD (sorbitol dehydrogenase)
- SPARCL1 (SPARC like 1)
- SPON1 (spondin 1)
- STEAP1 (STEAP family member 1)
- STK17B (serine/threonine kinase 17b)
- TLR4 (toll like receptor 4)
- TM7SF2 (transmembrane 7 superfamily member 2)
- TNFAIP6 (TNF alpha induced protein 6)
- TNFRSF10B (TNF receptor superfamily member 10b)
- TPD52 (tumor protein D52)
- TREM1 (triggering receptor expressed on myeloid cells 1)
- TSPAN7 (tetraspanin 7)
- TTC3 (tetratricopeptide repeat domain 3)
- ZMAT3 (zinc finger matrin-type 3)
- ZNF195 (zinc finger protein 195)

Decreased expression (126):
- TPX2 (TPX2 microtubule nucleation factor)
- POLG2 (DNA polymerase gamma 2, accessory subunit)
- IGKC (immunoglobulin kappa constant)
- CD200 (CD200 molecule)
- TOP2A (DNA topoisomerase II alpha)
- CCNF (cyclin F)
- RRM2 (ribonucleotide reductase regulatory subunit M2)
- CDCA3 (cell division cycle associated 3)
- LGALS1 (galectin 1)
- UBE2S (ubiquitin conjugating enzyme E2 S)
- GATA3 (GATA binding protein 3)
- SGK1 (serum/glucocorticoid regulated kinase 1)
- TUBA1A (tubulin alpha 1a)
- LMNB1 (lamin B1)
- HSPB1 (heat shock protein family B (small) member 1)
- CAVIN1 (caveolae associated protein 1)
- TMEM50A (transmembrane protein 50A)
- HSD17B2 (hydroxysteroid 17-beta dehydrogenase 2)
- SDC2 (syndecan 2)
- ANXA1 (annexin A1)
- NETO2 (neuropilin and tolloid like 2)
- NCAPG (non-SMC condensin I complex subunit G)
- CRABP1 (cellular retinoic acid binding protein 1)
- ZW10 (zw10 kinetochore protein)
- PROM1 (prominin 1)
- NIBAN1 (niban apoptosis regulator 1)
- CCNB2 (cyclin B2)
- ID3 (inhibitor of DNA binding 3)
- IGLV2-23 (immunoglobulin lambda variable 2-23)
- CDC20 (cell division cycle 20)
- UBE2C (ubiquitin conjugating enzyme E2 C)
- HMGB2 (high mobility group box 2)
- IGF1R (insulin like growth factor 1 receptor)
- CITED2 (Cbp/p300 interacting transactivator with ED-rich tail 2)
- TLE4 (TLE family member 4, transcriptional corepressor)
- ADAM10 (ADAM metallopeptidase domain 10)
- EFHD1 (EF-hand domain family member D1)
- TAGLN2 (transgelin 2)
- TOR1A (torsin family 1 member A)
- MTUS1 (microtubule associated scaffold protein 1)
- CDC25B (cell division cycle 25B)
- AQP3 (aquaporin 3 (Gill blood group))
- ELF5 (E74 like ETS transcription factor 5)
- KLHL9 (kelch like family member 9)
- WNT5A (Wnt family member 5A)
- HMMR (hyaluronan mediated motility receptor)
- FZD2 (frizzled class receptor 2)
- PIMREG (PICALM interacting mitotic regulator)
- CSRP1 (cysteine and glycine rich protein 1)
- CRIM1 (cysteine rich transmembrane BMP regulator 1)
- ID1 (inhibitor of DNA binding 1)
- ATP1B1 (ATPase Na+/K+ transporting subunit beta 1)
- STMN1 (stathmin 1)
- EGFR (epidermal growth factor receptor)
- TUBB6 (tubulin beta 6 class V)
- MYOF (myoferlin)
- NUSAP1 (nucleolar and spindle associated protein 1)
- GTSE1 (G2 and S-phase expressed 1)
- CADM1 (cell adhesion molecule 1)
- FST (follistatin)
- APOBEC3B (apolipoprotein B mRNA editing enzyme catalytic subunit 3B)
- TPM1 (tropomyosin 1)
- FHL2 (four and a half LIM domains 2)
- PON3 (paraoxonase 3)
- DSP (desmoplakin)
- EZH2 (enhancer of zeste 2 polycomb repressive complex 2 subunit)
- IGHM (immunoglobulin heavy constant mu)
- DLGAP5 (DLG associated protein 5)
- NEK2 (NIMA related kinase 2)
- JADE2 (jade family PHD finger 2)
- CD69 (CD69 molecule)
- SMC4 (structural maintenance of chromosomes 4)
- CCN1 (cellular communication network factor 1)
- NNMT (nicotinamide N-methyltransferase)
- ERBB2 (erb-b2 receptor tyrosine kinase 2)
- TRIM2 (tripartite motif containing 2)
- CAV2 (caveolin 2)
- CENPF (centromere protein F)
- AURKA (aurora kinase A)
- CAPN2 (calpain 2)
- PLS3 (plastin 3)
- PBK (PDZ binding kinase)
- ANXA3 (annexin A3)
- HSPA2 (heat shock protein family A (Hsp70) member 2)
- CCNA2 (cyclin A2)
- VIM (vimentin)
- JCHAIN (joining chain of multimeric IgA and IgM)
- ESPL1 (extra spindle pole bodies like 1, separase)
- TACSTD2 (tumor associated calcium signal transducer 2)
- TMSB15A (thymosin beta 15A)
- H1-10 (H1.10 linker histone)
- CA2 (carbonic anhydrase 2)
- HOXB7 (homeobox B7)
- AMIGO2 (adhesion molecule with Ig like domain 2)
- S100A6 (S100 calcium binding protein A6)
- MFAP2 (microfibril associated protein 2)
- PTTG1 (PTTG1 regulator of sister chromatid separation, securin)
- H2AX (H2A.X variant histone)
- ANP32E (acidic nuclear phosphoprotein 32 family member E)
- LGALS3 (galectin 3)
- ASPM (assembly factor for spindle microtubules)
- SFRP1 (secreted frizzled related protein 1)
- PHACTR2 (phosphatase and actin regulator 2)
- FOXM1 (forkhead box M1)
- KIF20A (kinesin family member 20A)
- CDK1 (cyclin dependent kinase 1)
- IGHD (immunoglobulin heavy constant delta)
- SOX4 (SRY-box transcription factor 4)
- PRC1 (protein regulator of cytokinesis 1)
- KIF14 (kinesin family member 14)
- TUBB3 (tubulin beta 3 class III)
- CEP55 (centrosomal protein 55)
- EFEMP1 (EGF-like fibulin extracellular matrix protein 1)
- HPGD (15-hydroxyprostaglandin dehydrogenase)
- CENPA (centromere protein A)
- MKI67 (marker of proliferation Ki-67)
- TUBB4B (tubulin beta 4B class IVb)
- PLK1 (polo like kinase 1)
- PTPRK (protein tyrosine phosphatase receptor type K)
- S100A11 (S100 calcium binding protein A11)
- MGP (matrix Gla protein)
- GTPBP8 (GTP binding protein 8)
- KRT5 (keratin 5)
- PSIP1 (PC4 and SRSF1 interacting protein 1)
- KIF23 (kinesin family member 23)
- ENPP2 (ectonucleotide pyrophosphatase/phosphodiesterase 2)

Gene list: BRD-K72414522_AZD-5438_BT20_24_h_3.33_um
